# PCDHB7

Organism: Homo sapiens
Source: Harmonizome dataset CM4AI KOLF21J CRISPRi Gene Perturbation Atlas
Set type: gene perturbation
Association: gene-gene perturbation associations by differential expression of gene A following perturbation of gene B
Measurement: gene expression by RNA-seq

protocadherin beta 7. This gene is a member of the protocadherin beta gene cluster, one of three related gene clusters tandemly linked on chromosome five. The gene clusters demonstrate an unusual genomic organization similar to that of B-cell and T-cell receptor gene clusters. The beta cluster contains 16 genes and 3 pseudogenes, each encoding 6 extracellular cadherin domains and a cytoplasmic tail that deviates from others in the cadherin superfamily. The extracellular domains interact in a homophilic manner to specify differential cell-cell connections. Unlike the alpha and gamma clusters, the transcripts from these genes are made up of only one large exon, not sharing common 3' exons as expected. These neural cadherin-like cell adhesion proteins are integral plasma membrane proteins. Their specific functions are unknown but they most likely play a critical role in the establishment and function of specific cell-cell neural connections. The transcript for this particular family member uses more than one polyadenylation site. [provided by RefSeq, Jul 2008] (NCBI Entrez Gene Database, 56129)

Increased expression (276):
ARHGDIG, APLN, LRRC56, PAX7, RSPO3, SFXN3, MFAP4, KCNMB1, TRIM73, C11orf87, GSG1, GNAT3, TDRD9, OR10A5, PKP1, GLUD2, SYCP2, SIX3, IL4I1, SOX7, MYBPHL, NAPSA, SLC5A8, PROKR2, ZNF491,
SACK1A, CD19, CD1D, GMFG, ANKK1, MYL3, NMUR1, RTP1, PRDM1, CHRNA10, GAD1, TLDC2, LHX1, LEP, SGCG, CCDC87, RNASE1, SPACA1, LDHC, HMX1, LRRIQ4, MISP, STOML1, TMCO5A, B3GNT9,
MMP20, ACOT12, TRPC5OS, CHD5, PTGS1, MYO1G, LUZP4, TWIST1, ZNF99, CATSPERT, ELFN2, PCDHGA9, CD300LF, SPI1, MLN, SLC2A7, MUSTN1, TMPRSS4, TNFSF8, SRPK3, DOK7, OR52E5, SQOR, CCDC190, CHCT1,
THSD8, LINC02268, LRRC8C-DT, DDX59-AS1, AGA-DT, PRRT1B, SYSRN, LINC02798, H3C13, H3-7, EZHIP, CFAP107, ARMCX5-GPRASP2, SELL, PLB1, TACR2, TFEC, OVOL3, HAPLN2, LIX1, IRF4, IFIT2, PTPRQ, PCDHA3, CAPN11,
GABRB2, BLNK, STARD6, FGFBP2, BCO2, TBX10, RNF183, ACE2, WNT9B, NPIPB8, GPR87, GPR85, LRRC72, LRRC71, PLEK2, ARMC12, IL36G, NRSN1, RAD21L1, F11, WFDC6, TDRD10, NIPAL4, IL36R, GABRR1,
CAGE1, C2CD4B, WNT7B, MUC16, ALOXE3, CDHR5, ANKRD63, ANKRD66, AKNAD1, RGS11, SLC13A5, EDN3, CERKL, POF1B, HCRT, GSTT2B, DPRX, CRYBB3, CXCR5, TEKT2, TEX19, SLC36A3, NKX6-2, IGIP, ADAP2,
ADAP1, GPR150, ESPNL, WNT4, SMPD1, C22orf31, GOLGA8N, SEL1L2, NCR3, ANKRD55, RGCC, SFRP5, CATIP, NTF4, IGF1, HLA-DQA1, KCNV1, SPEF2, LY96, SLC4A1, TF, CCDC177, GABRG1, MMP19, TMEM45B,
ANKRD7, FOSB, IFNE, ANXA1, SPDYE2B, SNTN, CD8B, TMPRSS12, TRPM2, OPN1LW, RERGL, FOXO6, OR56B1, GNG3, AZIN2, WFDC13, TMPRSS13, GPD1, IL17REL, TMPRSS15, FOXG1, NNMT, TFAP2B, ASCL3, MFSD6L,
BCAS1, TMPO, SMAD9, MAP4K3, FAM186B, HSD11B1L, ZDBF2, RPL21, PCID2, DBP, GOT1, ATP6AP2, ZNF638, TNXB, REEP1, TNFRSF1B, PYGO1, MTPAP, BCL6B, ZBTB7B, TNFAIP3, TMEM154, RARB, ZSCAN16, HTRA3,
MCOLN3, SCT, LIPA, KIAA0319L, ANKRD26, PRDM6, B4GALT3, IFT57, ZBTB26, CLCC1, RPS2, KCNH8, FOXO3B, GNPTG, TPD52L1, ABCC11, ARMC6, MZF1, SERPINI2, RUNX1T1, PDIA5, NDUFS4, RRP12, H1-5, SCG3,
SRSF3, PGAM1, FAM227A, BRD4, CCDC80, SMTNL2, LRRC7, GCNT4, RNF24, ZNF155, MPDU1, SNX2, VTI1A, EMG1, NR2C2, SKIL, PCSK9, TCF7L2, PVR, NPAT, ABCA7, ENOX2, ZNF708, ZRANB3, RBM11,
MCOLN1

Decreased expression (148):
- CRISPLD2 (cysteine rich secretory protein LCCL domain containing 2)
- ZC3H12A (zinc finger CCCH-type containing 12A)
- PTPRR (protein tyrosine phosphatase receptor type R)
- IDNK (IDNK gluconokinase)
- ADAM28 (ADAM metallopeptidase domain 28)
- PLEKHA4 (pleckstrin homology domain containing A4)
- C16orf96 (chromosome 16 open reading frame 96)
- RGN (regucalcin)
- PTCHD4 (patched domain containing 4)
- SCAND3 (SCAN domain containing 3)
- PDE11A (phosphodiesterase 11A)
- TSLIG3C (tRNA splicing ligase complex subunit 3C)
- DNAAF3 (dynein axonemal assembly factor 3)
- RGPD3 (RANBP2 like and GRIP domain containing 3)
- PTGER3 (prostaglandin E receptor 3)
- DPEP1 (dipeptidase 1)
- UAP1L1 (UDP-N-acetylglucosamine pyrophosphorylase 1 like 1)
- SLCO1C1 (solute carrier organic anion transporter family member 1C1)
- P2RX7 (purinergic receptor P2X 7)
- BAIAP3 (BAI1 associated protein 3)
- PCDHGB6 (protocadherin gamma subfamily B, 6)
- B3GALT2 (beta-1,3-galactosyltransferase 2)
- HSBP1L1 (heat shock factor binding protein 1 like 1)
- CFAP73 (cilia and flagella associated protein 73)
- TMOD4 (tropomodulin 4)
- ZNF524 (zinc finger protein 524)
- DUSP8 (dual specificity phosphatase 8)
- C1QTNF1 (C1q and TNF related 1)
- PYDC1 (pyrin domain containing 1)
- PPP2R5B (protein phosphatase 2 regulatory subunit B'beta)
- LOC124906010 (uncharacterized LOC124906010)
- FGF23 (fibroblast growth factor 23)
- PKD1L1 (polycystin 1 like 1, transient receptor potential channel interacting)
- RASSF10 (Ras association domain family member 10)
- C6orf52 (chromosome 6 open reading frame 52)
- CA9 (carbonic anhydrase 9)
- GABRB1 (gamma-aminobutyric acid type A receptor subunit beta1)
- FAT2 (FAT atypical cadherin 2)
- FAM222A (family with sequence similarity 222 member A)
- SLC22A24 (solute carrier family 22 member 24)
- KLK5 (kallikrein related peptidase 5)
- SLC47A2 (solute carrier family 47 member 2)
- FAM209B (family with sequence similarity 209 member B)
- ART4 (ADP-ribosyltransferase 4 (inactive) (Dombrock blood group))
- LAT2 (linker for activation of T cells family member 2)
- ZNF862 (zinc finger protein 862)
- ZNF85 (zinc finger protein 85)
- CDK15 (cyclin dependent kinase 15)
- ROCK2 (Rho associated coiled-coil containing protein kinase 2)
- LHX4 (LIM homeobox 4)
- PPP1R11 (protein phosphatase 1 regulatory inhibitor subunit 11)
- RPRD2 (regulation of nuclear pre-mRNA domain containing 2)
- FPGS (folylpolyglutamate synthase)
- USP14 (ubiquitin specific peptidase 14)
- ENG (endoglin)
- CRTC2 (CREB regulated transcription coactivator 2)
- ALKBH1 (alkB homolog 1, histone H2A dioxygenase)
- SLC45A1 (solute carrier family 45 member 1)
- PPP1R37 (protein phosphatase 1 regulatory subunit 37)
- NEMP2 (nuclear envelope integral membrane protein 2)
- CASKIN2 (CASK interacting protein 2)
- HHLA1 (HHLA1 neighbor of OC90)
- DSEL (dermatan sulfate epimerase like)
- STK32C (serine/threonine kinase 32C)
- LIN28B (lin-28 RNA binding posttranscriptional regulator B)
- PLK4 (polo like kinase 4)
- PALM (paralemmin)
- SPIRE2 (spire type actin nucleation factor 2)
- PLEC (plectin)
- PRKX (protein kinase cAMP-dependent X-linked catalytic subunit)
- HS6ST2 (heparan sulfate 6-O-sulfotransferase 2)
- SCG5 (secretogranin V)
- EFNA1 (ephrin A1)
- FBXW2 (F-box and WD repeat domain containing 2)
- GALNT4 (polypeptide N-acetylgalactosaminyltransferase 4)
- BSCL2 (BSCL2 lipid droplet biogenesis associated, seipin)
- CPXM1 (carboxypeptidase X, M14 family member 1)
- PPFIA3 (PPFI scaffold protein A3)
- KLK1 (kallikrein 1)
- USP2 (ubiquitin specific peptidase 2)
- FOXL2 (forkhead box L2)
- PPARGC1A (PPARG coactivator 1 alpha)
- SOX3 (SRY-box transcription factor 3)
- LDHD (lactate dehydrogenase D)
- ENKUR (enkurin, TRPC channel interacting protein)
- DOCK9 (dedicator of cytokinesis 9)
- ATP11C (ATPase phospholipid transporting 11C (ATP11C blood group))
- C20orf96 (chromosome 20 open reading frame 96)
- KIF6 (kinesin family member 6)
- H2AZ2 (H2A.Z variant histone 2)
- CEP170B (centrosomal protein 170B)
- PIK3C3 (phosphatidylinositol 3-kinase catalytic subunit type 3)
- CAV2 (caveolin 2)
- CIP2A (cellular inhibitor of PP2A)
- CCDC73 (coiled-coil domain containing 73)
- SSPN (sarcospan)
- SLC25A39 (solute carrier family 25 member 39)
- SOX4 (SRY-box transcription factor 4)
- PLEKHM3 (pleckstrin homology domain containing M3)
- HSDL2 (hydroxysteroid dehydrogenase like 2)
- PPP1R3F (protein phosphatase 1 regulatory subunit 3F)
- CC2D2A (coiled-coil and C2 domain containing 2A)
- ZNF471 (zinc finger protein 471)
- MAP6D1 (MAP6 domain containing 1)
- LRRTM1 (leucine rich repeat transmembrane neuronal 1)
- NEK2 (NIMA related kinase 2)
- CNTNAP3 (contactin associated protein family member 3)
- ZNF589 (zinc finger protein 589)
- FAM184B (family with sequence similarity 184 member B)
- BUB1B-PAK6 (BUB1B-PAK6 readthrough)
- OSBPL9 (oxysterol binding protein like 9)
- ZNF438 (zinc finger protein 438)
- SLC22A15 (solute carrier family 22 member 15)
- AMPH (amphiphysin)
- CHDH (choline dehydrogenase)
- TBC1D1 (TBC1 domain family member 1)
- KLHL21 (kelch like family member 21)
- SLC17A9 (solute carrier family 17 member 9)
- MTHFD1 (methylenetetrahydrofolate dehydrogenase, cyclohydrolase and formyltetrahydrofolate synthetase 1)
- KNTC1 (kinetochore associated 1)
- AASS (aminoadipate-semialdehyde synthase)
- CHML (CHM like Rab escort protein)
- HSD17B14 (hydroxysteroid 17-beta dehydrogenase 14)
- COA1 (cytochrome c oxidase assembly factor 1)
- IPO11 (importin 11)
- WDR46 (WD repeat domain 46)
- CCZ1B (CCZ1B vacuolar protein trafficking and biogenesis associated)
- KCTD3 (potassium channel tetramerization domain containing 3)
- SYN1 (synapsin I)
- CIAO3 (cytosolic iron-sulfur assembly component 3)
- PIP4P2 (phosphatidylinositol-4,5-bisphosphate 4-phosphatase 2)
- ZNF665 (zinc finger protein 665)
- INTS12 (integrator complex subunit 12)
- ARAP1 (ArfGAP with RhoGAP domain, ankyrin repeat and PH domain 1)
- HDAC6 (histone deacetylase 6)
- PIGX (phosphatidylinositol glycan anchor biosynthesis class X)
- C9orf78 (chromosome 9 open reading frame 78)
- IGSF3 (immunoglobulin superfamily member 3)
- KIF25 (kinesin family member 25)
- CAB39L (calcium binding protein 39 like)
- ZSCAN23 (zinc finger and SCAN domain containing 23)
- ZFC3H1 (zinc finger C3H1-type containing)
- TOB2 (transducer of ERBB2, 2)
- RNF146 (ring finger protein 146)
- DAGLA (diacylglycerol lipase alpha)
- FNDC4 (fibronectin type III domain containing 4)
- TMEM59L (transmembrane protein 59 like)
- NDST3 (N-deacetylase and N-sulfotransferase 3)
